Organism: Mus musculus
Source: KnockTF
Method: differential expression after knockdown or knockout of a transcription factor or cofactor; direction is not given

Most changed genes, in the source's order (200):
Cpne4, Elmod1, Cbln2, Pcdha10, Dgkk, Sparc, Trpc3, Smo, Raver2, Cdx2, Nefl, Eya4, Slc22a3, Nap1l2, Mir503hg, Tpsg1, Nts, 4933404K08Rik, Cdkl4, Fermt1, Selplg, Ldhb, Igsf1, A530064D06Rik, Optc,
Zmynd15, Slc6a3, Zfp536, Adamts14, Foxb2, Klri2, Stmn2, 2610203C22Rik, Abca6, Cd80, Cpa5, Ctsh, Esr1, Gm2061, Grid2ip, Ifitm1, Kcns2, Mmp14, Pcp4l1, Ppp2r2b, 1500015L24Rik, Ppp1r14c, 4930444P10Rik, Klk1, 4930550C14Rik,
Clic5, Cyp4a31, Frzb, Hepacam, Hoxc4, Hoxc9, Lipc, Slitrk2, Sp100, Ucp3, Vmn1r223, Hsd11b1, Abcg2, Arhgap42, Lyz1, Tmem178, Cnr1, 5830428M24Rik, B930025P03Rik, Galnt5, Gm15997, Gm9767, Lrrc10, P2ry2, Rnf43,
Sprr2b, Sun5, Vav1, Xirp1, Lrrc23, Fst, Pdpn, Klkb1, Klhl1, Lrrtm3, Mx1, Morc1, Pdx1, Ces1d, Pde8a, Hcrtr1, 4930429F24Rik, Abi3, Acvrl1, B230119M05Rik, Bgn, Ccdc8, Crip3, Cyp24a1, Cyp2b19,
Gm8579, Gpr176, Gstm6, I830077J02Rik, Kcp, Lefty1, Mgl2, Nog, Rnf148, Slc6a11, Snord49a, Spef2, Sun3, Tcea3, Tmprss5, Tnn, Wdr95, Lhx5, Prr15l, Cyp27a1, Tmem98, Spo11, Dbn1, Nynrin, Wnt8b,
Fgd4, Nrg1, Pmch, Apobr, Lin28b, A630095N17Rik, Atp1b4, Gm5420, Kcnmb1, Kif21b, Ttll10, Gm14207, Myh15, Fjx1, Dpysl3, Slc30a10, Bcl11a, Tmprss2, Slc16a2, Vav3, Prok2, Nefm, Pik3ap1, 4931429P17Rik, 5830418P13Rik,
Alox5, Arsj, Bdh2, Bpifa1, Camk1g, Capn3, Ccdc121, Cnn1, Col6a2, Cpn2, Crhr1, Cysltr2, D030024E09Rik, Egfem1, Erp27, Fscn3, Gm13582, Gm19461, Gm4847, Gm5108, Gm773, Ifitm5, Il22, Kcna4, Ly6g6c,
Lypd1, Mbd3l2, Nt5c1b, Pon2, Prtg, Rgs22, Rnase4, Smc1b, Snora47, Spem1, Tex16, Timm8a2, Tnf, Vwc2l, Zfp521, Tbx2, Cntn1, Tmprss4, Cldn9, Irx6, Irf5, Rprm, Gpc3, Ifitm3, Nav3

Perturbed factor: Crebbp (DataSet_11_255)
